Organism: Homo sapiens
Source: Enrichr library Drug Perturbations from GEO
Set type: genes differentially expressed after treatment with a drug or compound
Resource: http://www.ncbi.nlm.nih.gov/geo/

Up-regulated or higher (367):
AARS1, ACAT2, ACLY, ACTB, ACTG1, ACTN1, ADRM1, AGR2, AHSA1, ALDOA, ANP32A, ANP32B, ANP32E, ANXA1, ANXA2, ANXA5, AP1S1, AP3S1, ARL6IP1, ARPC1A, ARPC1B, ASF1B, ASPM, ASS1, ATAD2,
ATP1A1, ATP1B3, ATP5F1A, ATP5F1B, ATP5MC3, ATP5MF, AURKA, B2M, BANF1, BASP1, BEX3, BLOC1S5, BRD2, BUB3, BZW2, C1QBP, CA12, CACYBP, CALM2, CANX, CAP2, CAV1, CBX1, CBX3, CCN5,
CCNB1, CCNB2, CCND1, CCT2, CCT3, CCT4, CCT5, CCT7, CDC20, CDCA8, CDK1, CDK2AP1, CDK4, CEBPB, CELSR2, CENPU, CFL1, CKS1B, CKS2, CLTC, CNBP, CNOT7, CORO1C, COX8A, CSE1L,
CSTF2, CTCFL, CTNNAL1, CTSD, CYCS, CYP51A1, DBI, DCLRE1B, DCTPP1, DDAH1, DDX39A, DDX5, DEK, DEPTOR, DHCR7, DNAJA1, DNAJC2, DNMT1, DYNLL1, DYNLT3, EEF1A1P9, EIF3B, EIF4H, ELOVL2, ELOVL5,
ELOVL6, ERH, ESPL1, ESYT1, FABP5, FANCI, FBL, FDFT1, FDPS, FEN1, FHL2, FKBP4, FLNA, FOXM1, FTL, G6PD, GAPDH, GARS1, GET1, GINS1, GINS2, GLO1, GMNN, GNAS, GPI,
GREB1, GTF3A, H1-10, H2AX, H2AZ1, H2AZ2, H3-3B, HDGF, HIF1A, HINT1, HLA-A, HMGB1, HMGB2, HMGB3, HMGCR, HMGN1, HMGN2, HNRNPA2B1, HNRNPAB, HNRNPR, HNRNPU, HPRT1, HSP90AA1, HSP90AB1, HSPA5,
HSPA8, HSPA9, HSPB1, HSPB8, HSPD1, HSPE1, HSPH1, HYOU1, IARS1, IDI1, IER3, IGFBP4, ILF2, INSIG1, IRAK1, IRS1, JPT1, JUND, KIF20A, KPNA2, LAPTM4B, LDHA, LGALS1, LRRC59, LSM3,
LSM4, LSS, MAD2L1, MAGED1, MAPK6, MAT2A, MCM2, MCM3, MCM6, MCM7, MELK, MEST, MGP, MIF, MORF4L1, MORF4L2, MRPL3, MSMO1, MTHFD1, MTHFD2, MYBL1, MYBL2, MZT2A, NAA50, NASP,
NBPF10, NBPF14, NBPF15, NCAPG2, NDUFS5, NELFCD, NET1, NHERF1, NME1, NOL11, NOMO2, NPC2, NPY1R, NRAS, NRIP1, NUCLEOLIN, NUP107, NUSAP1, OAZ1, OLFM1, PAICS, PARK7, PCBP1, PCLAF, PCNA,
PDIA6, PDZK1, PFKP, PFN1, PFN2, PGAM1, PHB1, PKM, PLS3, PNP, POLE3, PPIA, PPIB, PPIF, PRC1, PRDX1, PRDX4, PRDX6, PRMT1, PRPF8, PRR11, PRR13, PRSS23, PSMB2, PSMB5,
PSMC1, PSMC3, PSMD12, PSMD14, PSMD2, PSMG1, PTBP1, PTGES3, PTMA, PTMAP5, PTP4A1, PTTG1, PUF60, RAB31, RAB5IF, RACGAP1, RAD21, RAD51C, RAN, RANBP1, RAP1A, RAP1B, RBBP7, RBBP8, RFC3,
RFC4, RHOA, RNASEH2A, RPA3, RPL4, RPN2, RRM1, RRM2, RTN4, RUVBL1, SAE1, SCD, SEM1, SETP4, SFN, SFPQ, SH3BP5, SHLD2, SIAH2, SLC19A2, SLC2A4RG, SLC38A2, SLC3A2, SLC7A5, SLIRP,
SMC4, SNRNP25, SNRPA, SNRPA1, SNRPB, SNRPD3, SNRPF, SOD1, SQLE, SRSF1, SRSF2, SRSF3, SRSF9, SUPT16H, TAGLN2, TARS1, TFF1, TFRC, THOC7, TIMP1, TMBIM6, TMED10, TMEM164, TMEM97, TMPO,
TMSB10, TNFRSF12A, TOP2A, TPBG, TPD52L1, TPI1, TPM1, TPX2, TRA2B, TRIM28, TRIP13, TRMT112, TRMT5, TST, TUBA1A, TUBA1B, TUBA1C, TUBB, TUBB3, TUBB4B, TUBB6, TUBG1, TYMS, U2AF1, UBA1,
UBC, UBE2C, UBE2E1, UBE2S, UBE2Z, UNG, UQCRC1, UQCRQ, USP1, XPOT, XRCC5, YARS1, YBX1, YME1L1, YWHAQ, YWHAZ, ZWINT

Down-regulated or lower (233):
EIF3L, ETFA, RPS12, RPS13, RPL36, TBC1D9, H2BC5, FBP1, IMPDH2, UCP2, ACKR3, CTSH, APOD, H2AC25, RPL36A, NPDC1, APEX1, KRT19, EIF3E, CSTA, RPL35A, SPANXA1, NRCAM, TBCA, PIEZO1,
TM7SF2, TRIM37, CLDN3, SGCG, VDAC2, BAG3, TSPAN13, RPS14P3, ATP5F1C, ATP1B1, PIGP, PABPC1, DKK1, HEBP1, TCEAL1, ANXA9, RPS27A, RPL10A, H2BC12, UBB, EFEMP1, RPL17, CD24, SRI, SNHG32,
LDOC1, ABHD11, RPS25, PLSCR3, YPEL5, CD47, RPL18, CRIP2, CIRBP, CLU, RPL14, DSTN, TOMM20, RPSA, CYB5R1, RPL6, COX7C, SPDEF, QARS, RXRA, RPS9, RPL37A, UGT1A4, ATP5PB, JUP,
RPS18, VPS51, SYNGR2, RPL23A, RPS27, BCAS3, EIF4B, RPL27, RPL9, RPS5, EIF3H, RPL23, NDUFA1, NOP53, MCCC2, CAMK2N1, GATA3, MMADHC, RPS29, RPL31, CDC50A, RPS6, NME1-NME2, RPL11, EIF4A2,
SLC24A3, COXFA4, GPER1, CLNS1A, UGT1A10, TXNL1, SEMA4C, TMEM59, SPANXC, PPT1, UBA52, CCNI, RPS20, RPL34, RPL32, CAMLG, NACA, TACSTD2, RPL8, SLC39A6, PABPC3, GRN, RPL19, RHOC, ACSL3,
ATP9A, MRPS33, MLPH, GUSB, NQO1, UQCRB, CRABP2, ENO1, SLC25A6, RPS16, EEF1D, CD9, LXN, NCOA3, RPL30, H2AC19, VPS28, CEP15, REEP5, EEF1B2, FAU, CERS2, RPL29, SLC35A1, EIF3D,
RPS19, COX7A2L, RPS15, RPL7A, RPL21, RPS3A, NCOA4, RPL35, EIF3G, NDUFB5, SH3YL1, TUFT1, RLIM, PLK2, NR2F2, MOAP1, SLC38A1, HNRNPA1P10, KRT18, TPT1, MB, RPL15, RPL27A, ATP6V0E1, STC2,
ERP29, H2AC6, RPL28, IFT122, GSTM3, PIK3R3, PFDN5, ABCC5, RPS7, RPL37, RHOB, RPL12, RPL26, BAMBI, RPL13A, AOPEP, RPS28, HILPDA, GABARAP, RPL5, EIF3CL, RPL3, SELENBP1, ID2, RPL24,
H2BC12L, NFKBIA, ATP6V1G1, NAT1, RPS11, BTG1, RAB25, TOB1, KCNJ8, RPS4X, RPS27L, GYG1, PMPCB, PAPSS1, COX7A2, TOM1L1, VAMP8, MARCKSL1, COX6B1, SPATA20, TSC22D3, FIS1, NSA2, TSC22D1, ZNF217,
CCNB1IP1, PRSS8, EVL, CDKN1A, RPLP0, IER2, RPS15A, HIGD2A

Gene list: estradiol 5757 human GSE4668 sample 3063
Study: GSE4668
